Organism: Homo sapiens
Source: Enrichr library LINCS L1000 Chem Pert
Set type: genes differentially expressed after treatment with a drug or compound
Resource: https://clue.io/

Up-regulated or higher (42):
ADCY9, ADK, AGK, AK2, AMFR, ATP6V0C, ATP9A, BIRC2, CAMK2B, CAPN1, CAPN10, CCNA2, CLEC4A, CLN5, COPS8, CRYZ, CTTN, DIMT1, EFCAB11, ENTREP3, EPAS1, FBXL15, FBXO11, FCER1G, GREM1,
GRIK1, GTF2H3, KRIT1, LOXL1, LSM14A, NDUFAF5, NOTCH1, NVL, PROS1, PTBP2, PTK2B, SUGCT, SYNE2, TMCO1, TRIM13, USP14, VCAM1

Down-regulated or lower (31):
- HSPH1 (heat shock protein family H (Hsp110) member 1)
- GRIN2C (glutamate ionotropic receptor NMDA type subunit 2C)
- AKR1B1 (aldo-keto reductase family 1 member B)
- BAHCC1 (BAH domain and coiled-coil containing 1)
- GABRR2 (gamma-aminobutyric acid type A receptor subunit rho2)
- DLEC1 (DLEC1 cilia and flagella associated protein)
- ACAA2 (acetyl-CoA acyltransferase 2)
- ZZZ3 (zinc finger ZZ-type containing 3)
- DEPDC5 (DEP domain containing 5, GATOR1 subcomplex subunit)
- BSPRY (B-box and SPRY domain containing)
- CEP85 (centrosomal protein 85)
- DRAM1 (DNA damage regulated autophagy modulator 1)
- TIMM9 (translocase of inner mitochondrial membrane 9)
- PKLR (pyruvate kinase L/R)
- CILP (cartilage intermediate layer protein)
- HNRNPAB (heterogeneous nuclear ribonucleoprotein A/B)
- NREP (neuronal regeneration related protein)
- MTCL1 (microtubule crosslinking factor 1)
- EED (embryonic ectoderm development)
- NUSAP1 (nucleolar and spindle associated protein 1)
- AMH (anti-Mullerian hormone)
- URI1 (URI1 prefoldin like chaperone)
- MELK (maternal embryonic leucine zipper kinase)
- ATP6V1D (ATPase H+ transporting V1 subunit D)
- ARL1 (ARF like GTPase 1)
- SPEN (spen family transcriptional repressor)
- PAICS (phosphoribosylaminoimidazole carboxylase and phosphoribosylaminoimidazolesuccinocarboxamide synthase)
- CALM1 (calmodulin 1)
- ITGB3BP (integrin subunit beta 3 binding protein)
- ZNF586 (zinc finger protein 586)
- ZZEF1 (zinc finger ZZ-type and EF-hand domain containing 1)

Gene set: CPC004 MCF7 6H-BRD-K87343924 (wortmannin)-10.0
